tiapride-2331
Homo sapiens, Harmonizome dataset CMAP Signatures of Differentially Expressed Genes for Small Molecules

Set type: small molecule perturbation
Association: gene-small molecule associations by differential expression of gene following small molecule perturbation
Measurement: gene expression by microarray

Increased expression (99):
ABCA1, ABCF2, ADCY9, ARHGEF11, B9D2, C11orf16, CATSPERZ, CAV1, CCDC134, CD52, CDC14A, CEP250, CLTA, DNAJB9, DYRK1A, E2F4, FBP1, FBXL7, FGFBP1, FZD4, GABRA2, GBP2, GID4, GNG7, GUSBP3,
H2BC10, HIPK2, HNMT, ICOSLG, IGHG1, IL1A, ING1, INO80D, INPP4A, INPP5K, KCNQ1, KHDRBS3, LAT2, LLGL1, LRRK1, MBTPS2, MLLT10, MRPS18C, MYL12A, NDE1, NF2, NKTR, NOL10, ORAI2, PACC1,
PADI1, PARVA, PCK1, PIK3C3, PLK3, POU5F1B, PPP2R5C, PRPF18, PTCH1, PTGS2, PTPRA, RAB11B, RASSF8, RB1, RHOBTB3, RO60, RUFY3, RUNX1T1, SALL2, SCUBE3, SFTPB, SHFL, SLC15A2, SOS1, SPRR1B,
SPTBN5, SSH3, SYDE1, SYN2, TBX10, TCF3, TCF7L2, TECPR2, TEX261, TFDP3, TFR2, TIMM8A, TJP1, TLE3, TNFAIP2, TRA, TRIM3, TRPC3, UBE2I, ZC3H7B, ZNF354A, ZNF688, ZNF783, ZNF93

Decreased expression (99):
SPATA2L, NOL6, PTX3, ZNF747, IL2RG, GNL3LP1, SULT1A2, PRAF2, ENTPD6, SLC50A1, ADAM23, APOL6, VNN2, PCBD1, ERMAP, IFT81, CENPT, HECTD4, LIG1, UPK3A, LOC100127972, FBXW7, TRMU, THEM6, SKA1,
CIAO3, ELP3, RBM47, ZNF324, KAT2B, BMP15, TRAC, PLA2G15, CDK2AP2, RHOBTB1, TNRC6B, TPRA1, YJU2, TAB1, PNMA1, NOD1, CORO7, FAAP24, XYLT2, RAB3A, TIMM17B, GSTZ1, SASH3, STEAP1, APPL2,
DDIT3, WDR91, CPTP, TMEM212, RNF31, ZNF571, PNPLA6, PDPR, KMT5A, FHIT, EPHX1, WDR19, ETAA1, SLC25A20, GATB, TRPC4AP, PIP5K1C, MLPH, RNF19A, GTF3C5, CILK1, H2AC13, C3, CAPN1, PDE6C,
STAG3L1, TRMT13, DENND4C, TCTN2, SNX15, PMM2, BBS1, CIRSR, PELP1, SETD1A, CHMP1A, NTSR1, ASCC2, METTL16, TLCD3A, ZFTA, DNAJC17, CDK3, PTCD1, SLC26A6, CCDC85C, DDB2, RPL39L, KDM5C
